# Pancreatic Islets 6-Week-Old Paupar GSE121884 1

Organism: Mus musculus
Source: Enrichr library RNAseq Automatic GEO Signatures Mouse
Set type: genes differentially expressed between conditions of a GEO RNA-seq study

Up-regulated or higher (250):
Fcgbp, Kcnj12, Tmem242, Cdh5, Elp3, Emb, Atp5f1a, Stt3a, Rtn4, Dennd10, Fbxo8, Chst11, Arpp19, Plod1, Cd34, G6pc2, Lama4, Ctsb, Trappc2l, Mcam, Pde3a, Pla2g15, Svip, Jtb, Selenom,
Ap1s2, Sqor, Glrb, Galr1, Gatm, 3110070M22Rik, H1f2, Ndufs4, Uqcrc1, H2az1, Ins1, Ppia, Wwtr1, Sgpp2, Lgmn, Tspan31, Acp1, Pgam1, Tmem267, Ano10, Erln, Uqcr10, Ndufb11, Cetn4, Psma6,
Ei24, Rnf7, Arln, Rdm1, Ugt2b34, Nid1, Cwc15, Selenow, Mapre1, Prps2, Dnajb9, Stk39, Pcdha11, Mettl23, Mrpl13, Pcdhb14, Rer1, Nipsnap2, Tmx2, Mrpl36, Sanbr, Il13ra1, Aoc3, Cavin1, Galc,
Rnasek, Ugt1a6a, Dram2, Armc1, Sdhaf4, Fbxl2, Nxt2, Col15a1, B3galt1, Tcn2, Rpe, Vps13a, Mrrf, Ciao2a, Atp6v1d, Chpt1, Rnaset2b, Rfk, Ackr3, Mipep, Coa3, Arxes2, Pcdhgb2, Cdipt, Med28,
Surf4, Ascc1, Nop10, Psmb7, Gm10359, Tmem231, Tex264, Decr1, Nifk, Ndufc1, Robo4, Sdha, C1galt1c1, Qpct, Aqp4, Clpp, Tmem176a, Lmbrd2, Hexa, Cox6b1, Ghitm, Gucy2c, Galk2, Spg21, Cmpk1,
Ndufs6, Dpy19l4, Eid1, Cers6, Gm10123, Tmed4, Ccnd1, Pebp1, Ndufb5, Gusb, Tmem184c, Pnpo, Hmgn2, Atp6v0e, Hibadh, Kpna2, Atp6v1h, Smpd1, Hprt1, Cyp20a1, Psma2, Myl6, Atp5mc3, Lamb1, Trappc2,
Mtfr1l, Cisd1, Twsg1, Tmem176b, Uqcrc2, Gabarap, Pts, Gp9, Commd1, Ssu72, Tmem256, Atp6ap2, Pdzd11, Fads6, M6pr, Brk1, Col4a2, Pla2g2f, Abcb7, Nipal1, Creg1, Gm12671, Ostc, Psen1, Ttc33,
Ubxn2a, Dynlt1-ps1, Flt1, Ndufa11, mt-Co3, Il2ra, Nudcd3, Adgrl4, Lancl1, Immp1l, Lims1, Atp6v1a, mt-Nd1, Gdi2, Prps1, Cox5b, Psmd1, Lipo3, Polr2g, Flt4, Casq2, Ndufb8, Oser1, Arl8b, Dph3,
Ccni, Gem, Cstb, Elob, Tgfa, Erap1, Gng10, Ola1, Slc25a11, Golph3l, Lamp2, Dio1, Mfsd1, Sh3gl2, Pitpnb, Klf9, Slc4a10, BC031181, Hspa13, Selenot, Ube2n-ps1, Sumo1, Tmtc4, Ap1s1, Clic5,
Pgm2, Gabrb3, Nedd8, St8sia5, Nqo1, Rsph3a, Sdhb, Npc2, Vamp3, Cd93, Pcdhga5, Nid2, Atp6v1e1, 4833439L19Rik, Steep1, Pla2g12a, Prdx1, Sqstm1, Sap18b, Tmem130, Atp5pd, Tmbim4, Cav1, Tmco1, Tmem123

Down-regulated or lower (250):
Cdc42bpg, Slc26a8, Nefm, Msantd2, Gm28042, Inpp4a, Kmt2a, Glis2, Ccnj, Rbm33, Rad54l2, Rev1, Tnrc6b, Zfp777, Ints6l, Slc36a1, Rbm5, Mafb, Arid4b, Wdfy1, Ccnl2, Kdm3b, Brsk2, Clk2, Ep400,
Sugp2, Tbc1d16, Eif4g1, Cacna1c, Ubn2, Adcy6, Zan, Nyap1, Dvl1, Prr12, Tnrc6c, Gm2663, Zfp710, Celsr3, Mllt6, Arhgef1, Nfrkb, Dlg5, Map7d1, Dot1l, Usf3, Celf3, Dcdc2a, Plekha6, Tet2,
Setd2, Zcchc14, Clk4, Srrm2, Larp1, Gigyf1, Zfp335, Hdac5, Cep95, Prpf40b, Atxn2l, Arid2, Med13l, Agap1, Macf1, Fhip2b, Supt20, Gga3, Notch1, Itpr1, Sack1h, Mapk8ip3, Gramd1b, Bcorl1, Snapc4,
Cep350, Zbed6, Pkd1, Dip2b, Mdm4, Tsc22d2, Fbrs, Gm17131, Mthfr, Tox, Crebbp, Cdk12, Sfswap, Zbtb34, Zfp276, Maml1, Pcsk7, Grb10, Anks6, Jmjd1c, Snhg16, Cic, Zbtb20, Nxf1, AC152063.15,
Nsd1, Tmem72, Rbm10, BC021891, Chd2, Zhx3, Acrbp, Krabd3, Ccnl1, Arhgef5, Med1, Ccdc162, Nr6a1, Kctd15, Paxbp1, Gcnt4, Bsn, Cyth1, Ankrd52, Lrp1, Setd1b, Eps15l1, Rev3l, Fbxl19, Rere,
Fam227a, Cnot3, Irx1, Dst, Slc35e2, Kmt2b, Kmt2d, Bptf, Sptbn4, Sltm, Adamts18, Kansl1, Rexo1, Prrc2b, Myt1l, Zmiz2, Smg1, Vwde, Fam193a, Nktr, Epc1, Spen, Zfp592, Usp31, Sema6d, Fam193b,
Brd3, Prrc2c, Map3k5, Ankrd11, Nbeal2, Fbf1, Brd2, Prrc2a, Anks3, Ezh1, Ep300, Unc79, Kmt2c, Zc3h7a, Nipbl, Fbxl18, Arvcf, Hectd4, Foxj2, Chd7, Ccp110, Gm16011, Fryl, Ppp4r1l-ps, Ttf1,
Nptx1, Kif12, Dnah2, Syt6, Ank2, Taf4, Tnk2, Cdk13, Zfp950, Mau2, Ranbp10, Mysm1, Pitpnm2, Acin1, Arglu1, Ice1, Slc2a4rg-ps, Wdr90, Phf12, Kdm6b, Uvssa, Zc3h11a, Setd1a, Tut7, Pclo,
Lgals4, Safb2, Arid1a, Irx2, Psd, Golga4, Eml5, Sbno1, Phf21a, Prpf39, Guf1, Tmf1, Upf1, Neurl4, Ahdc1, 9430015G10Rik, Gan, Tia1, Tubgcp3, Zc3h18, Bod1l, Elk4, Lmtk3, Cacna1a, Bcl9l,
Brsk1, Ncoa6, Cc2d1a, Arx, Ankrd23, Eif2ak4, Ap5z1, Cntrl, BC037034, Ino80d, Tnrc6a, Pitpnm1, Srcap, Brd1, Bdp1, Bicd2, Nol4l, Syngap1, Slx4, Phc2, Zbtb17, Hivep1, Mideas, Tet3

Study: GSE121884
